# Tiplaxtinin

Organism: Homo sapiens
Source: Harmonizome dataset DeepCoverMOA Drug Mechanisms of Action
Set type: drug perturbation
Association: gene-small molecule associations by differential expression of gene following small molecule perturbation
Measurement: protein expression by mass spectrometry

High expression (99):
PTOV1 AZGP1 TINF2 TTLL4 TAFAZZIN FAM177A1 TRAF3IP2 KMT2B TIMM8B MTFR1L ZNF827 CRLF1 SEZ6L2 DTD2 UCHL5 AURKAIP1 ZNF496 TNIP2 VMA21 PAK5 PRXL2A GK RNF220 CST6 CST3
DIP2C KCTD14 TRIM37 HTT GLDC FDX1 DENND4B NDUFS8 FURIN NKTR FUNDC1 AP1S2 STYX MAPK12 PLAUR SPEG CD320 FAM241B NDST1 PRUNE2 NAV2 APOLTP JRKL TRPT1 MIF4GD
NCBP2AS2 BTBD9 RABEP2 MOCS3 DNAJC25 MALSU1 RNFT2 ENTPD6 HOMEZ KANK3 TACSTD2 KCTD6 SEMA6B ARL4C PPP1R11 LTO1 BORCS7 COMMD3 ZNF22 AGAP2 FAM120C PRDM4 RUFY3 IFT22 KLHL20
NAGS TSPAN15 ELF3 CISD3 ATPSCKMT PIP4P2 RFLNB MMAA TAF1A KMT5C UHMK1 ENGASE SELENOF SENP7 SREBF2 RWDD1 RPL37 NAAA SRRD NRBF2 NECTIN1 MOCS2 ERVMER34-1 IQCJ-SCHIP1

Low expression (99):
HSP90AB4P, MYT1, PKHD1, MAD2L1BP, IL17RB, SGSH, GABPB2, CCDC9B, NME4, FABP6, KLHL12, ZNF654, ZNF597, POLR2K, ADIPOR1, PCGF1, UGCG, EPHA1, ZNF711, RETREG1, OSMR, TMTC2, OPHN1, USP37, TIMM10,
GPATCH3, DAPK2, MT2A, SPPL2B, TGFB1, BTN2A1, TRIM8, UBXN2B, CCSAP, SH2B1, KCTD17, KSR1, RALGPS2, TIMM9, AGPAT4, ZBTB5, SLC2A13, KBTBD11, ZBTB17, ZNF714, ACVR1B, AXL, PCBD1, SIGIRR, CACUL1,
N4BP2, PARD6G, SH3D19, CNNM1, UNC5B, HSF2, TIMP2, MON1B, DUSP14, FLYWCH1, AOC1, AMOTL2, TAB3, STK33, ITPKB, GALNT4, MSRB2, FBXO31, CHCHD2P9, FANCM, TANGO2, FHIT, EXPH5, PLA2G4B, GUK1,
RGP1, SLC25A52, TMEM161B, LIMCH1, MICB, ZWINT, MAP3K21, CAMK1D, KMT2C, MEGF8, GAS2L3, HSP90AB3P, SERGEF, CCDC57, PLCL2, COL14A1, B4GALT7, USP31, ZBED5, HNRNPC, TP53, PPARD, CCDC112, ANXA6

Link: https://pubchem.ncbi.nlm.nih.gov/compound/6450819
